MIR124-1 OE human GSE6207 sample 798
Homo sapiens, Enrichr library Gene Perturbations from GEO

Study: GSE6207
Set type: genes differentially expressed after knockdown, knockout, mutation or overexpression of the named gene
Resource: http://www.ncbi.nlm.nih.gov/geo/

Up-regulated or higher (415):
ABHD3, ACAA2, ACADM, ACSL1, ACSL5, ACTBP9, ADI1, ADIPOR2, ADISSP, AHR, AIDA, AIF1L, AK3, AKIRIN1, AKT1S1, AMDHD1, AMMECR1, ANGPTL8, ANKRD52, ANXA5, ANXA7, APCDD1, ARFIP1, ARHGAP18, ARHGDIA,
ARHGEF3, ARL8B, ARMCX3, ASF1B, ASRGL1, ATMIN, ATP5MC2P1, ATP6V0E1, ATP6V1G1, B4GALT1, BAZ1A, BCL2A1, BHLHE40, BLOC1S6, BRCA2, BSG, C19orf18, C19orf33, C1GALT1, C1orf198, C3, C4orf46, CAPN2, CAPN3, CARNMT1,
CASP6, CASP7, CBFB, CCDC117, CCDC28A, CCDC6, CCDC68, CCNG2, CD164, CD2AP, CD7, CDA, CDC42SE2, CDK2, CDK4, CDK8, CDKN3, CEBPA, CENPQ, CERS2, CFL2, CHSY1, CLDN11, CMTM6, CMTM7,
CNN3, COBLL1, COG3, CPPED1, CRYBG1, CTDSP1, CTHRC1, CTNND1, CYP24A1, CYP51A1, DAP, DCAF12, DCTN4, DDIT4, DEPDC1, DEPDC1B, DGAT1, DHCR7, DNAJB9, DNAJC1, DPP4, DRAM2, DSC2, DSG2, DYNLT3,
E2F6, EAF1, ECH1, EDEM3, EEA1, EEF1AKMT3, EFCAB14, EFNA1, EIF2S1, ELK3, ELL2, ELOVL1, ENPP2, ENPP4, ENTPD7, ERI1, ERMP1, ETNPPL, F11R, FAM107B, FAM177A1, FBXL4, FBXO30, FERMT2, FGFRL1,
FIRRM, FKBP14, FOXQ1, FSAF1, GABRE, GALNT4, GAS2L1, GCH1, GDPD5, GEMIN5, GFM2, GGPS1, GK, GK3, GK5, GLCE, GLRX5, GLT8D1, GLTP, GMCL1, GMCL2, GNA13, GON7, GPAT3, GRSF1,
GSS, GUCD1, GXYLT1, HAL, HAMP, HBP1, HEATR5A, HINT3, HMGCS1, ICAM3, ID1, ID3, IGDCC4, IGF2, IL11, IL18, IL6R, ILF3-DT, IQGAP1, ISCA2, ITGA6, ITPR3, JADE3, JAG1, JPT2,
KATNA1, KBTBD6, KDELR3, KDM1B, KHNYN, KIF13B, KLF4, KLF6, KLHL14, LAMC1, LCLAT1, LINC00526, LINC01560, LIPG, LITAF, LMAN1, LMAN2L, LMNB1, LOC100287628, LOC100288675, LOC100505712, LOC100506090, LOC100506748, LOC100506828, LOC100510377,
LOC100652770, LOX, LPCAT3, LPIN1, LRRC58, LSS, LYRM1, LYSMD3, M6PR, MAGT1, MAPK14, MATCAP2, MBL2, ME2, METRNL, METTL21A, MFAP3, MGC12916, MGME1, MIGA1, MINDY2, MIS12, MOB1A, MORC4, MOV10,
MSMO1, MTA1, MTMR6, MYCBP, MYD88, MYORG, NABP1, NAPEPLD, NARF, NEDD4, NEK3, NFE2, NHLRC2, NHLRC3, NR1H4, NRTN, NUCB1, NUDT19, NUDT4, NXT2, OIP5, ORAI1, OTUD4, OTUD6B, OXSR1,
PAPSS2, PCK1, PDCD10, PEA15, PEDS1, PGM2, PHACTR4, PI4K2B, PIAS1, PIP5K1B, PJA2, PLIN3, PLOD2, PM20D2, PNP, PNPLA3, POLR3G, POTEKP, PPP1R13L, PPP4R1, PPTC7, PROSER1, PRPF40A, PRRC1, PRTG,
PSKH1, PTBP1, PTBP3, PTGFRN, PTP4A1, PTPN12, PTTG1IP, PURA, RAB27A, RAB2A, RAB6A, RAD51L3-RFFL, RAI14, RALA, RAP1B, RAP2C, RAVER1, RBM24, RBM47, RBMS1, REEP3, RHOG, RHOQ, RHPN2, RIPK2,
RNF11, RNF128, ROCK1, RPIA, RPN1, RPS27L, RRAS2, RRBP1, RWDD4, RYK, SCAMP2, SDAD1, SDCBP, SDE2, SEH1L, SEPTIN10, SEPTIN11, SERTAD3, SGMS2, SIGMAR1, SLBP, SLC10A7, SLC13A5, SLC16A1, SLC17A5,
SLC17A9, SLC25A1, SLC25A20, SLC31A1, SLC35A1, SLC38A3, SLC40A1, SLC41A2, SLC4A7, SLC50A1, SLC6A14, SLC71A1, SLC9A3-OT1, SLCO4C1, SLK, SMCO4, SMPDL3A, SMYD3, SNIP1, SNX4, SNX9, SOX9, SP1, SPHK1, SPR,
SPRTN, SPRY2, STX10, SUCLG2, SURF4, SYNC, SYPL1, TAB2, TAFA5, TBC1D14, TCF3, TDRP, TFPI, TGDS, TGFBR2, TGFBR3, THEM6, TINAG, TMC7, TMEFF1, TMEM192, TMEM263, TMEM41A, TMEM45A, TMEM87B,
TMX1, TOP3B, TPD52L2, TRIM14, TRUB1, TSN, TSPAN8, TTC8, TUBB6, TXLNA, UAP1L1, UBE2Q2, UBE2V2, USP37, VAMP3, VANGL1, VASN, WASF1, WSB1, WSB2, YOD1, YTHDF1, ZBED3, ZCCHC24, ZDHHC20,
ZDHHC23, ZDHHC7, ZFAND3, ZFP36L2, ZFP62, ZFYVE21, ZNF114, ZNF140, ZNF267, ZNF271P, ZNF322P1, ZNF426, ZNF561, ZNF678, ZNF91

Down-regulated or lower (185):
ACTA1, ALMS1-IT1, AMMECR1L, ANKRD46, ARL15, ARL6, ARRDC4, AXL, BAMBI, BEX1, BIK, C18orf32, C9orf152, CAMSAP2, CAVIN2, CAVIN4, CCNJL, CENATAC, CHST15, CMAS, CMTR2, CNBP, CNKSR3, COMMD8, CPEB4,
CUTC, CYFIP2, CYP3A5, CYP4F3, DDB2, DISC1, DKK4, EID1, EID2B, ERICH4, ERP27, EVA1A, FAM110C, FAM13B, FAM169A, FAM217B, FAM47E, FAR2P2, FAS, FBXO33, FBXW7, FDXR, FST, FXYD2, GC,
GLCCI1, GNAI1, GRB14, H1-2, H2AC11, H2AC17, H2AC19, H2AC6, H2AC7, H2AC8, H2BC21, H2BC5, H2BC8, H3C10, HMGB3, HNRNPU, HYCC2, IER5, IRF2BPL, ISX, KIAA0232, KIF3A, KIF3B, LATS2, LOC100289026,
LOC100506395, LOC100507039, LOC100507226, LOC100507625, LOC158402, LOC642852, LPCAT1, LRRC37B, LSM14A, LY96, LYN, MANSC1, MAP3K8, MAP7D2, MDP1, MGAT4A, MREG, MT-ND6, NAP1L5, NBPF8, NEK7, NFAT5, NFATC2IP, NME5, NPNT,
NRBP1, NUAK1, NUDT15, NXPE3, ONECUT2, P2RY13, PCYOX1L, PDCL3P4, PDE6C, PDILT, PDZK1, PEX11B, PIMREG, PIP4P2, PMS2P9, PPM1D, PRAG1, PSTK, PTBP2, QPCT, RAB11FIP2, RAB17, RAB39B, RBM18, RDH11,
RESF1, REV3L, RGL1, RILPL2, RPL23AP82, RRAGC, RTN1, S100A4, SAMTOR, SCHIP1, SEC24C, SERINC5, SERTAD2, SESN1, SFT2D2, SGK1, SH3RF1, SHTN1, SLC25A14, SLC25A26, SLC25A44, SLC4A1AP, SMIM13, SNN, SNRNP27,
SOS1-IT1, SP4, STAR, STXBP1, SULT1C4, SYT11, TCEAL7, TDG, THAP10, THUMPD1, TIGAR, TMED6, TMEM117, TMEM255A, TMEM68, TNRC6A, TOR1A, TP53I3, TPRG1L, TRIAP1, TRIB2, TRIM22, TTF1, TUFT1, UBE2R2,
VCF1, VTA1, WBP1L, WDR47, WDR54, XPR1, ZCCHC10, ZG16, ZNF432, ZNF883
